FAM168A
Homo sapiens, CM4AI KOLF21J CRISPRi Gene Perturbation Atlas, Harmonizome

Up-regulated genes (290):
POLN RBM44 DRD3 ITGAL BTNL2 ADGRE3 NCAPH PDE6A FAM91A1 NOTCH1 CTDSPL2 FES ARHGAP21 LIME1 CD19 SMPD1 TMEM217 HORMAD2 HBEGF SORBS2 DNA2 FGF22 KLLN SPDYE21 C10orf67
GNMT ROM1 CTNNBL1 CCDC110 NUP35 ELAVL3 LTBP2 FLI1 NME8 SPPL3 SEMA7A TRMT2A CIB4 MGLL PCDHGA7 CRIPTO3 TWSG1 ANKRD65 RASL11A NUDT13 PITPNM2 LTBP3 HBG2 NUTM1 ERN2
PLLP HMGN2 LOC124900192 DLGAP4 RTL5 TXNDC8 JUNB SGMS2 SPRYD3 KLHL32 PTPN22 CFAP74 NKX3-1 DENND6B SCAND3 FAM86B2 RPRML ATOSB RSPH10B TIMMDC1 SLC25A48 CHRM4 HBM SELENOI OR13G1
BIVM SMIM22 UPK3B TMEM216 ZNF491 PCDHB4 FAM228B PRPH2 RERGL SEZ6L EVPL PCSK4 ZNF324B GATA4 SYNPO2L HLA-DPA1 MAP4K4 ERCC6 MIA C20orf203 ZNF180 PCDHGB3 ATP5ME NPIPA9 A2ML1
ERFE H4C11 TSSK6 NOTCH2NLB ZNF547 CDH23 SIM1 TCTA OR2A25 ZNF284 PVALEF PLEKHG4B USP26 NUTM2B HEMK2 VIT MDFIC SPMIP3 GPR37L1 CFD CRB1 FAM174A MADD SLCO4C1 CPLX4
H3C1 NOTCH4 DDX47 CFAP107 NLRP14 HTR6 CARD6 PTPN3 CPT1A ZFP62 ZACN GLB1L2 H4C1 ECEL1 STAC2 SNX31 KIF12 HLX ATP13A4 RMP24 TMPRSS7 SHOX AMER2 GEMIN2 TRIM72
ASCL3 NUAK1 GGACT DLK1 ABO MAMLD1 SPEF2 TMPRSS11F CIMIP2C ARMC12 PPP1R3C CLEC6A SPMAP2L MALT1 ADH6 SCN10A NUP37 ITIH4 SLC22A16 SLC5A2 LMOD3 PLAT MXRA8 PDHX SULT1A3
CASR H4C13 NDUFA8 SMCO2 ETV7 SPTBN5 ERICH6 TCIRG1 PSMB9 SCGN NGEF TMC8 PCDHB16 HHEX ZNF713 ZNF287 PARP9 DRC10 SPATA17 ANKRD61 TUBB4A GDF3 C22orf15 CDKN2D RASIP1
SFTA2 PARD6G SLC5A11 TDRD9 FDXACB1 ADRA2B SLC20A2 MARCHF9 ADRA1D IL22RA1 PIK3R6 C1orf53 CELA2B WEE2 PNMT FKBP9 RBL1 RBM46 SCGB3A1 C19orf47 GNGT2 TSPAN17 HLA-G CARD14 SCN2B
GRM6 DSC3 ITFG2 CCR9 KCTD19 TEX12 ATP5MGL NOD1 PPP1R9B LRRC61 PLAAT4 SSPN APPBP2 C5AR2 DDX27 CCDC92 LDHD TRIM11 LRRC43 ZNF471 GRIN2C CYP26A1 LRRC8E RGS4 CASP8AP2
PPEF1 TNIP3 ESPNL RGL4 HLA-DMB NOX3 CPLANE2 DCAF12L1 EXD1 HDGF FAM178B GSTA4 PKIB UCP2 CREB3L3 C1orf105 RPAP3 UGT2B7 NHLRC4 MFAP3L PLA2G2A HSD3B7 SBK2 GALNT10 GJC2
TNFSF9 MEIOB LOC124901449 CATSPERZ AQP6 KCNE3 GARRE1 AVP PMP22 MEP1B ABL1 SPATA32 CDCA2 CBFA2T2 TGFBR3L
